# Neratinib (maleate)_SNU-1

Organism: Homo sapiens
Source: Harmonizome dataset Tahoe Therapeutics Tahoe 100M Perturbation Atlas
Set type: drug perturbation
Association: gene-drug perturbation associations by differential expression of gene following drug perturbation
Measurement: gene expression by RNA-seq

Neratinib (maleate) perturbation in SNU-1 cell line (Tahoe Therapeutics)

Increased expression (100):
SCD, ITGB1, HSPA5, ERO1A, RTN4, ZFAND3, GOLGA4, NCEH1, JMJD1C, ANK2, HSP90B1, ZNF292, CRIM1, TXNRD1, EML4, GAPDH, EFNA5, PICALM, QKI, EEF2, COG5, TBL1XR1, RBM39, EXT1, PPP2R2A,
RBPJ, NBAS, KMT2E, KDM3A, TMEM65, GARS1, IBTK, VMP1, PGK1, ENOX1, TMEM41B, ELOVL5, EZR, TBC1D5, NAMPT, ZEB1, HSPA9, YAP1, FNDC3B, TJP1, SETD5, FOXJ3, MON2, SSBP2, KDM4C,
SEC31A, EGFR, CAMTA1, SBF2, IARS1, LPP, EIF4A2, PTPRG, P4HB, WAC, CD55, SLC7A11, DOCK3, RNF145, ZCCHC7, HDLBP, USP3, CDC73, NUP58, NCKAP1, PRRC2C, SMYD3, USP47, MSI2, RAB1A,
LOC112694756, TFG, ADAM9, BTBD9, RREB1, ARID2, ZFC3H1, PTBP2, HM13, PTPN14, BRWD1, TBC1D22A, TMEM135, ZMYM2, HIVEP2, ASCC3, DDX3Y, PTK2, TTC3, GLS2, ZNF608, KMT2C, TGFBR3, PHF21A, FBXO11

Decreased expression (100):
PTMA, BMP10, MKI67, NAV2, RPS8, CPED1, CENPF, TPT1, TOP2A, SMC4, RBMS3, RPS6, RPS12, RPLP1, RPS3, PKM, B3GALT1, VCL, RPL26, SOX6, DIAPH3, RPL37A, HJURP, RPL35A, MYO5C,
TM4SF1, RPL36, FOXP1, CALM2, RPL9, GLI3, RPL34, HNRNPA2B1, TMSB10, UNC13A, S100A4, RPL23, EMP3, TPX2, RPL31, TPM4, CENPE, RPL19, STAT1, SYNE2, ALDH1A2, SCLT1, MYL12B, ARL6IP1, NUCKS1,
ZMYND8, RRM2, RPS13, RPS19, RPS27, NBEA, TMSB4X, ASPM, ZNF438, TUBB4B, RPL12, RFC3, PDE4B, GSE1, RPLP2, PDE7B, RPS21, MICAL2, CALM1, HSPB1, EBNA1BP2, LOC102724023, NPAS2, RPS27A, YWHAB,
CEP112, PTMS, HMGB1, NUSAP1, EIF2AK2, NAP1L1, ANLN, ITGA10, PRG2, PDE4D, TNFRSF11B, RPL11, PRUNE2, ARL4C, RPS17, ATAD2, PRDX2, RPL37, TPI1, FMN1, B2M, SDK1, TTC28, RPS23, ARHGAP11A
